Follicular Helper Effector Lymphocytes GSE58596 2
Homo sapiens, Enrichr library RNAseq Automatic GEO Signatures Human

Study: GSE58596
Set type: genes differentially expressed between conditions of a GEO RNA-seq study

Up-regulated or higher (250):
MCF2L2 FBLN7 GPR68 GNAO1 KCNK1 GBGT1 GFOD1 ZNRF1 IL17A NACC2 IL2RB CCR8 OGDH GPR19 CCL20 PCNX2 FLVCR2 ANK1 RAB11FIP1 ETV6 PYHIN1 TMEM200A ASS1P1 ABHD17C KCNA2
NOD2 GFI1 MAF THADA SMAD3 CD84 AFAP1L2 WSB2 KCNQ3 AHR EPHB1 MEOX1 TIPARP ATXN1 NPDC1 TBX21 TNFSF14 RGS3 PALLD IL2 PLEKHG3 NPC1 RP11-693N9.2 ASB2 KCNJ15
BFSP2 PTMS TRIB1 CCR4 PRDM1 PPP1R26 TIGIT LIMS1 GREM2 BAIAP3 TNFRSF4 CDC42EP3 UST IL2RA IKZF3 FAS TNFRSF18 ZC3H12D TNFRSF1B RP11-392E22.9 TIFA LGMN ABCA2 DLG3 ICOS
GALM PLAT ALPK2 DUSP16 MGAT5 CAMK2N1 CPM TMPRSS6 ELAPOR1 SGPP2 STX11 CRMP1 DPY19L1 SNX24 GPR25 NIPAL2 ACE EVC EVC2 DUSP4 CYFIP1 PERP SLC35D2 IGFBP4 PASK
MAMLD1 AL360294.1 GLIS3 KLRB1 SLC9A9 KCNK5 CASP12 ACTA2 RP11-113C12.4 ARHGAP10 DCBLD1 ARHGAP18 TRPS1 PLXNB1 GSE1 AHNAK NETO2 PDE4DIP CTNNA1 OPTN PCDH1 ARHGAP35 HTRA1 ITGB1 SLC16A9
C1orf216 IL12RB2 SRGN ZNF831 SGSM1 IL6R CDK5R1 LAG3 AFDN GRAMD1B RUNX2 THEM5 VOPP1 RYR1 RORC ANKRD35 CDHR3 MYO1F FUCA2 SLC6A6 GALNT8 TNS4 SLC25A53 RP11-392E22.5 FGFR2
GNA15 ZSWIM5 YWHAH LTK MAP3K5 NABP1 MCC NCALD IFNG KIF5C CLIC5 MICAL2 VDR ALOX5AP CARD17P CDYL2 E2F3 INAVA SMOX STAC GALNT10 MAB21L4 TMX4 COL5A3 KSR1
RDH10 B3GNT5 CTSA SIK3 LMTK1 PLXND1 CLSTN3 IL1R2 DUSP5 HNRNPLL CSF1 SPATS2L EVA1B P2RX7 GASK1A MAFG ST8SIA1 SYT11 CHRNA6 FANK1 RP5-862P8.2 STOM CCR5 IL18RAP PTPRM
BCL2L11 GGT1 FURIN RASGRP4 OTUD7B ARHGEF28 ZC2HC1A LRRC32 KIAA1671 CYP7B1 RP11-91K8.4 SPAG1 FAAH2 CTSC KIAA0319L TNFSF8 FAM110C TBC1D2B CD2 CASR PTPN13 DOCK6 C2CD4D TUBB4A CXCR6
SPSB1 TSHZ3 HLF ERICH5 TSPAN5 MBOAT1 SUSD6 GDF7 PHF21A TBKBP1 RALGDS ICA1 IL1R1 TGFBI TENT5C TBXAS1 BHLHE40 GLDC INPP1 C2CD4A C3AR1 CPNE7 PKHD1 ADAM12 TP53INP1

Down-regulated or lower (250):
ABC13-47488600E17.1, ABCB1, ADAM23, ADD2, ADGRA3, ADGRE4P, ADGRL1, AEBP1, AFAP1L1, AJUBA, AK5, ALS2CL, AMIGO2, ANKRD36BP2, ANXA9, ARHGAP32, ARHGEF11, ASIC1, ATP10D, ATP6V0A1, B3GNT3, BACH2, BCL11A, BCL7A, BEND5,
BTBD6P1, CA2, CACHD1, CAMKK1, CASP10, CCR12P, CCR9, CD1A, CD248, CD55, CDH23, CDON, CEACAM4, CELA1, CENPV, CHRNB3, CNN3, COL11A2, CR1, CR2, CRTAM, CSGALNACT1, CTD-2666L21.1, CTD-3088G3.8, CUX2,
DACH1, DACT1, DCHS1, DENND5A, DEPDC7, DGKD, DHRS3, DLG4, DNMBP, DSC1, EFHC2, EFHD1, EFNA1, ENC1, EPB41L3, EPDR1, EPHB4, EPHX2, ESAM, FAM153A, FAM177B, FCGRT, FHIT, FLNB, FXYD2,
FZD1, FZD6, GABBR1, GAL3ST4, GALNT6, GFRA2, GIPC3, GNAI1, GP5, GPA33, GPC2, GPC3, GPR146, GPR150, GPR160, GPRC5B, GRIK5, GSAP, GULOP, HK2, HKDC1, HSPG2, HVCN1, IFTAP, IGF1R,
IGHA1, IGHG1, IGHG2, IGHG3, IGHG4, IGHJ4, IGHV1-24, IGHV3-11, IGHV3-23, IGHV3-33, IGHV3-53, IGHV3-6, IGHV4-59, IGHV5-51, IGKC, IGKJ4, IGKV1-12, IGKV1-33, IGKV1D-39, IGKV2-28, IGKV3-15, IGKV3-20, IGKV4-1, IGKV6D-21, IGLC1,
IGLC2, IGLL5, IGLV1-40, IGLV1-44, IGLV2-14, IGLV3-21, IGLV4-69, INSR, ITGA6, KAT2A, KCTD12, KLF2, KLF3, KLHL13, KRT72, KRT73, LEF1, LRP1, LRP5, LRRN3, MAML3, MCTP2, MINDY1, MMP11, MMP28,
MSX2P1, MYO15B, NDST1, NELL2, NHSL3, NKD1, NMNAT3, NOG, NOS3, NOSIP, NRCAM, NREP, NT5E, NTSR1, NYNRIN, OPN3, PALD1, PCSK5, PDE3B, PECAM1, PFKFB2, PIK3C2B, PIK3R6, PLCB1, PNPLA7,
PPFIBP2, PPT2, PRMT2, PROSER2, PRRT1, PSTPIP2, PTK7, PTPRK, PTPRO, PTPRS, PXYLP1, PYGM, RASGRP2, RASSF3, RCN3, RFLNB, RGMB, RIPOR2, RNASE6, RNF157, RNF175, ROBO3, RP11-241M13.2, RP5-1187M17.10, RRAGD,
S100B, S1PR1, SAMD3, SBK1, SCRN1, SEMA4C, SERPINE2, SH3BP5, SHISAL2A, SLC15A3, SLC16A10, SLC30A4, SLC40A1, SMARCA1, SNTB1, SOCS2, SOX4, SOX8, SPART, SPTBN1, STAP1, STX3, SVIL, SYNJ2, TAMALIN,
TBXA2R, TCEA3, TCF7L2, TGFA, TLE1, TLE2, TMIE, TPM2, TRABD2A, TSPAN18, TSPAN33, TTC16, TXNRD3, UBE2E2, VCL, VIPR1, VSIG1, YBX3, ZBED3, ZNF135, ZNF516, ZNF618, ZNF629, ZNF704, ZSCAN18
